Organism: Homo sapiens
Source: Enrichr library LINCS L1000 CRISPR KO Consensus Sigs
Set type: genes differentially expressed after knockdown, knockout, mutation or overexpression of the named gene
Resource: https://maayanlab.cloud/sigcom-lincs/#/Download

Up-regulated or higher (248):
DNAJA1, TMEM135, ABLIM1, SPRR3, CDA, EGR2, HSPH1, ETS1, IL1B, NCOR2, UCP2, IL32, RAB11FIP1, MAGEA4, GPRC5A, RFTN1, TACSTD2, RELB, IGF2BP3, HSPD1, NPC1, ANXA3, LAPTM4B, HSPB1, MVP,
INSR, KLF6, IL6, CITED2, PLK2, RIN3, PTP4A3, MAGEA1, PRNP, IFI44, PXDN, EGFL6, GAB2, LTBP2, KRT7, NEFH, IGF2R, NR4A1, INPP4B, MAGEA12, HSPA1A, S100A11, SLC7A7, CDKN1A, ABCG2,
P4HA2, CES1, MYO1B, SCEL, FABP4, CCN2, MYC, AIM2, CLIC4, CX3CL1, RUNX3, MMP7, FOSB, NCOA3, FBP1, AKR1C2, CUX1, YBX3, ISG15, MYOF, CASP10, RBM5, KLK10, MX1, COL7A1,
LGALS3BP, ADI1, SERPINB5, COL4A2, HECA, LRRN3, COL1A1, LYPD3, JAK1, ATF3, OXTR, EFNA1, CYP4B1, POLG2, ELL2, MGLL, RBMS1, IRS2, HMOX1, MAGEA6, CDH3, TICAM1, TRAF3IP2, ACTA2, COL4A5,
SLPI, CRK, AMDHD2, DUSP5, CRABP2, CEACAM1, KRT16, IFIT1, DNAJB1, HSP90AA1, CD93, IRF9, CEACAM6, UBE2H, CHST11, PPFIA1, OAS3, CTTN, NDNF, RRAD, NCF2, HBEGF, LAMB3, DHRS2, MAGEA3,
RNASET2, NR4A2, ALOX5AP, NELL2, SERPINB3, FXYD5, PON3, TNNC1, CYP24A1, CXCL5, SPRR2B, S100A7, SQSTM1, QPRT, S100A8, SOX4, SAMD9, NAV2, CTSZ, IFI44L, ASS1, SETD5, FGD6, TM4SF1, IFIT3,
HSPA6, TP63, TCIRG1, MMP10, KRT15, BRD4, TGFBR2, CORO1C, OAS1, ANXA1, DAPK1, MLLT11, TFPI2, TFAP2C, S100A9, HSPA8, TGFA, ADAM10, RBM47, LAMA2, OSR2, KYNU, PLAC8, WWC1, TENT5A,
SPRR1A, SLC12A7, EZR, CX3CR1, CLEC2B, COL15A1, KRT14, SLC2A6, PCSK5, INAVA, IL36G, RTCA, ZDHHC11, IFITM1, SLC67A1, SMAD3, SSX1, IFI27, NXN, PELI1, CRYAB, BST2, TNFRSF21, GSN, ARHGEF3,
SPAG1, KRT17, TRIM29, VAMP8, TNFAIP2, PALLD, PGGHG, SERPINB4, MALL, PDLIM1, SPRR1B, AQP3, RHOF, TDRD7, BHLHE41, TNFSF10, TNIP1, CSTB, FHL2, KRT23, SP100, EPS8L2, NFKBIA, FYN, S100A12,
CXCL8, CD55, SERPINB2, PODXL, KDM5A, EGR1, OAS2, BAG3, CXCL1, DUSP4, IL1RN, HSPB8, FOSL2, LY6D, S100P, LAMC2, LAMP3, PMAIP1, SIK1, NAGK, TRIP6, ITGA6, HACD3

Down-regulated or lower (243):
NNMT, CHEK2, IDO1, ARL6IP1, SPOCK1, MT3, SLC25A15, TRMT5, NSL1, MAGT1, ADAMDEC1, SELENOP, TOB1, TRAPPC4, GATM, GABRA2, ANO3, CDC20, CRYL1, GINS1, INSIG1, FASN, ZNF329, RGS1, CLU,
PDE1A, SERPINA1, CLCA1, PPA2, DCK, HPF1, GAS1, KCNE4, ECI2, LOX, P4HA1, PTPRD, CSF2RB, SLC3A1, CRIP2, NRN1, DUT, CST3, SDC2, NUDT11, FAM162A, ADSL, TMEM106C, ASPH, AKR7A3,
ITGAE, PLA2G12A, ELOVL6, PSD3, SCML1, GNG10, NPY1R, NTS, PLPBP, ADIRF, MRPL40, NXT1, ZBTB18, TBPL1, FABP1, DNAJA3, AKR7A2, IGFBP2, MCM6, PLOD2, THY1, TMEM158, EIF4E, PPP1R3C, CD320,
CXCL9, CDKN2C, SSX2IP, ADH1C, PRKD3, TM9SF3, DCXR, ITGB3BP, JMJD6, CHI3L1, PTX3, NEK2, CCNB2, MORF4L1, RGS4, SAMSN1, DHFR, TSPAN7, VCAM1, HNRNPL, GUCY1B1, PCK1, ABHD10, CHN2, PSMD10,
CNOT7, NRGN, DNASE1L3, NETO2, TMEM106B, FAM3C, REG1A, BCL11A, PIMREG, CTSO, PRIM1, TUBA1A, LPAR1, DDHD2, THYN1, COPS4, CASP2, NFKBIE, SSBP2, ACAT2, TMEM165, GGH, RPA2, RCN2, GALNT1,
DEFA6, APOC2, NPY, FAM171A1, HELLS, HIGD1A, MMP9, AKAP7, ARHGEF9, F12, PCYOX1L, PLEK, SCRG1, PPP3CB, GJA1, CST7, RTN1, PTTG1, SCAF4, SETMAR, LYZ, GSTM3, LANCL1, CDCA4, RAB13,
TMEM47, AGTR1, C1QTNF3, POLE2, IDH2, CCL19, LSM2, TMT1A, TMEM38B, NUDT1, NDUFB8, IARS2, HMGB2, PRKAR2B, TIMM8B, DET1, SPCS3, TMEM14B, IFT27, CXCL12, CD2, HMMR, BIRC5, OIP5, KCND3,
PHTF2, COMMD8, SH3BGRL, DEFA5, HADH, TMEM123, LEPR, CCNF, REG3A, SIVA1, UGT2B15, LEFTY1, CCNE2, ERLIN2, PLK1, NUSAP1, KLF10, GREM1, TFF3, CCL21, LYPLA1, CR2, MYBL1, VDAC3, PLS3,
GAPDH, TBC1D16, AMD1, RPS5, DIMT1, NAT1, ACTL6A, RPA3, FAM234B, GCAT, ATF1, CCNB1, ANPEP, HLA-DOB, HMGB3, KLRB1, TCEAL9, PCP4, BANK1, DEK, NDUFA9, CENPX, PLEKHF2, PTGER3, GBE1,
PCM1, NIPSNAP2, MAP2K5, TXNIP, FKBP1B, PTK2, PRDX3, GCA, GSTO1, PRKACB, MRPS27, SUCLG2, IGFBP5, SLC26A2, PBLD, APMAP, TMSB15A, TIMM22

Set: TDG
